# selegiline-2465

Organism: Homo sapiens
Source: Harmonizome dataset CMAP Signatures of Differentially Expressed Genes for Small Molecules
Set type: small molecule perturbation
Association: gene-small molecule associations by differential expression of gene following small molecule perturbation
Measurement: gene expression by microarray

Increased expression (98):
- ANG (angiogenin)
- ANK3 (ankyrin 3)
- APOC4 (apolipoprotein C4)
- ATP12A (ATPase H+/K+ transporting non-gastric alpha2 subunit)
- ATP13A2 (ATPase cation transporting 13A2)
- B9D1 (B9 domain containing 1)
- BCL2L1 (BCL2 like 1)
- BMP7 (bone morphogenetic protein 7)
- CCDC170 (coiled-coil domain containing 170)
- CCDC57 (coiled-coil domain containing 57)
- CDH10 (cadherin 10)
- CELSR2 (cadherin EGF LAG seven-pass G-type receptor 2)
- CLEC4E (C-type lectin domain family 4 member E)
- CPTP (ceramide-1-phosphate transfer protein)
- CYP4F8 (cytochrome P450 family 4 subfamily F member 8)
- DHX34 (DExH-box helicase 34)
- DMTN (dematin actin binding protein)
- DRD2 (dopamine receptor D2)
- EPX (eosinophil peroxidase)
- FLJ11292
- FSCN3 (fascin actin-bundling protein 3)
- GAA (alpha glucosidase)
- GATA2 (GATA binding protein 2)
- GJD2 (gap junction protein delta 2)
- GLP1R (glucagon like peptide 1 receptor)
- GPR75 (G protein-coupled receptor 75)
- GRK5 (G protein-coupled receptor kinase 5)
- GVINP1 (GTPase, very large interferon inducible pseudogene 1)
- HCG4 (HLA complex group 4)
- HLA-DPA1 (major histocompatibility complex, class II, DP alpha 1)
- HOXC8 (homeobox C8)
- HPGD (15-hydroxyprostaglandin dehydrogenase)
- HTR2A (5-hydroxytryptamine receptor 2A)
- IFT54 (intraflagellar transport 54)
- IGHG1 (immunoglobulin heavy constant gamma 1 (G1m marker))
- IGLV1-44 (immunoglobulin lambda variable 1-44)
- IL9R (interleukin 9 receptor)
- INE1 (inactivation escape 1)
- KCNAB1 (potassium voltage-gated channel subfamily A regulatory beta subunit 1)
- KDM5B (lysine demethylase 5B)
- KIR2DS1 (killer cell immunoglobulin like receptor, two Ig domains and short cytoplasmic tail 1)
- KLF12 (KLF transcription factor 12)
- KRT81 (keratin 81)
- KSR1 (kinase suppressor of ras 1)
- L3MBTL1 (L3MBTL histone methyl-lysine binding protein 1)
- LOXL3 (lysyl oxidase like 3)
- LRRN3 (leucine rich repeat neuronal 3)
- MAB21L1 (mab-21 like 1)
- MAGEH1 (MAGE family member H1)
- MAP4 (microtubule associated protein 4)
- MET (MET proto-oncogene, receptor tyrosine kinase)
- MT3 (metallothionein 3)
- MTAP (methylthioadenosine phosphorylase)
- MTSS1 (MTSS I-BAR domain containing 1)
- MUC3A (mucin 3A, cell surface associated)
- MYT1 (myelin transcription factor 1)
- NALF1 (NALCN channel auxiliary factor 1)
- NAP1L2 (nucleosome assembly protein 1 like 2)
- NEK1 (NIMA related kinase 1)
- NPFFR1 (neuropeptide FF receptor 1)
- NR2E3 (nuclear receptor subfamily 2 group E member 3)
- NTM (neurotrimin)
- ODAD2 (outer dynein arm docking complex subunit 2)
- PDE4DIP (phosphodiesterase 4D interacting protein)
- PHLDA1 (pleckstrin homology like domain family A member 1)
- PLAT (plasminogen activator, tissue type)
- PLSCR4 (phospholipid scramblase 4)
- PLXNA3 (plexin A3)
- POU2F2 (POU class 2 homeobox 2)
- PTCRA (pre T cell antigen receptor alpha)
- PTGDS (prostaglandin D2 synthase)
- PTGER3 (prostaglandin E receptor 3)
- RAB11B (RAB11B, member RAS oncogene family)
- RAB11FIP3 (RAB11 family interacting protein 3)
- RASGRP2 (RAS guanyl releasing protein 2)
- RPS3A (ribosomal protein S3A)
- SBNO2 (strawberry notch homolog 2)
- SH3PXD2A (SH3 and PX domains 2A)
- SLN (sarcolipin)
- SPAG8 (sperm associated antigen 8)
- SPRR2B (small proline rich protein 2B)
- SRF (serum response factor)
- ST3GAL4 (ST3 beta-galactoside alpha-2,3-sialyltransferase 4)
- SYDE1 (synapse defective Rho GTPase activating protein 1)
- SYT5 (synaptotagmin 5)
- TEAD3 (TEA domain transcription factor 3)
- TIAM1 (TIAM Rac1 associated GEF 1)
- TMPRSS15 (transmembrane serine protease 15)
- TRIM15 (tripartite motif containing 15)
- TRIO (trio Rho guanine nucleotide exchange factor)
- TRPM1 (transient receptor potential cation channel subfamily M member 1)
- WDR59 (WD repeat domain 59)
- WIZ (WIZ zinc finger)
- WNT16 (Wnt family member 16)
- WNT7A (Wnt family member 7A)
- XPNPEP1 (X-prolyl aminopeptidase 1)
- ZC4H2 (zinc finger C4H2-type containing)
- ZCCHC4 (zinc finger CCHC-type containing 4)

Decreased expression (99):
ACP6, ADAM15, ADGRE1, AGPAT3, AHR, APBB1IP, ASGR2, BNC2, C8orf44, CARF, CBL, CCL20, CCNT1, CD9, CDC37L1, CERT1, CHM, CHML, CHMP6, CHST7, CIRSR, CWC25, EIF2S3, EIF5A2, EML4,
ENTPD7, FLT4, FNBP1L, FOXD1, FOXN2, GDPD3, GK3, GNB1L, GTF2I, IL3RA, INPP5K, KANSL1L, KCTD20, KMT5A, LAIR2, LINC00339, LY6G6C, MAP3K1, MAP3K20, MC1R, MDM4, MICOS10P1, MREG, NABP1, NEAT1,
NFE2L3, NXPE3, PAK1, PDP1, PMFBP1, PNOC, PRDM1, PROCR, PTPN4, PWAR5, RAPGEFL1, RBBP5, REC8, REEP1, RGS13, RNASEL, RNF126P1, RSPH14, SERPINI2, SGPP1, SIGLEC15, SLC16A7, SLC20A2, SLC35F6, SLC7A2,
SNX15, SPIN1, ST8SIA4, STX11, SYNC, TAF15, TESK1, TLR4, TRIM25, TRPS1, TSC22D4, UAP1L1, UBE2NL, UGGT1, UNC93B1, URGCP, WDR76, WDR91, ZBTB39, ZNF10, ZNF124, ZNF155, ZNF37BP, ZNF480
